# CPC016 A549 6H-azacyclonol-10.0

Organism: Homo sapiens
Source: Enrichr library LINCS L1000 Chem Pert
Set type: genes differentially expressed after treatment with a drug or compound
Resource: https://clue.io/

Up-regulated or higher (152):
AAGAB, ABHD6, ABI2, ACD, ADRA1A, ATXN2L, BLTP2, BTF3P11, CA3, CCND1, CCND2, CCNE2, CCP110, CDH3, CEP104, CEP72, COL4A3, CTSL, CXCR4, CYP2W1, DBI, DCAF11, DDX4, DICER1, DIMT1,
DPF2, DTNA, DUSP14, ERG, ETF1, EXT1, FBXO9, GPATCH8, HAVCR1, HAX1, HBB, HNRNPA3, HSPA1L, HTR5A, HUNK, HUS1, ID4, IFNA14, IFNGR1, IGFALS, IGHM, IGHMBP2, IGKC, IL13RA1, IL16,
IL22RA1, INF2, INTS9, IQSEC3, ITGA2B, ITGB1BP1, ITGBL1, ITPR1, JPT2, JUN, KATNA1, KCND3, KDM4A, KDM5B, KIF17, KIF22, KNG1, KRT6A, LMO4, LOC145678, LOX, LRPAP1, LSM14A, MAP2K2, MARS1,
MEIS3P1, MLEC, MT1G, MTMR7, MYCBP2, NBR1, NCR3, NEMP1, NEU2, NOS2, NPAS2, NPRL3, NR0B2, NR2E3, NRF1, NRP1, NRXN2, OGFOD1, OR7A5, ORC1, P2RY2, PARM1, PATJ, PCBD1, PCNA,
PDE4DIP, PGAM1, PGGT1B, PHKA1, PLCE1, POU3F1, PPFIBP2, PPIA, PRAF2, PRMT8, PRPF18, PRPSAP2, PSAP, PTGDR, PTMA, PTPN21, PTPN22, PVALB, RADX, RPS6KB1, RTN3, SEC63, SHTN1, SLC27A3, SRCAP,
ST8SIA3, SULT1E1, SYNRG, TAF4, TAF6, TALDO1, TANC2, TAPBPL, TBC1D1, TBX2, TCEAL4, TCF12, TCP11L1, TDRD3, TFCP2, TM4SF1, TM6SF1, TM9SF1, TRBV10-2, USP15, VAMP2, WASHC3, WSB1, XK, YIPF1,
ZFAND5, ZNF10

Down-regulated or lower (114):
- ABCA2 (ATP binding cassette subfamily A member 2)
- ABHD2 (abhydrolase domain containing 2, acylglycerol lipase)
- ABHD5 (abhydrolase domain containing 5, lysophosphatidic acid acyltransferase)
- ABLIM1 (actin binding LIM protein 1)
- ACADL (acyl-CoA dehydrogenase long chain)
- ACSBG1 (acyl-CoA synthetase bubblegum family member 1)
- ADAMTS2 (ADAM metallopeptidase with thrombospondin type 1 motif 2)
- ADCK2 (aarF domain containing kinase 2)
- ADGRB3 (adhesion G protein-coupled receptor B3)
- ADM (adrenomedullin)
- ADPRH (ADP-ribosylarginine hydrolase)
- AGL (amylo-alpha-1,6-glucosidase and 4-alpha-glucanotransferase)
- AK2 (adenylate kinase 2)
- AKR1C1 (aldo-keto reductase family 1 member C1)
- AMZ2 (archaelysin family metallopeptidase 2)
- AOX1 (aldehyde oxidase 1)
- AP3S2 (adaptor related protein complex 3 subunit sigma 2)
- APOC4 (apolipoprotein C4)
- ARHGAP25 (Rho GTPase activating protein 25)
- ARMH3 (armadillo like helical domain containing 3)
- ARTN (artemin)
- ASAP3 (ArfGAP with SH3 domain, ankyrin repeat and PH domain 3)
- ASGR2 (asialoglycoprotein receptor 2)
- ATP2A3 (ATPase sarcoplasmic/endoplasmic reticulum Ca2+ transporting 3)
- ATP8A1 (ATPase phospholipid transporting 8A1)
- ATXN7L1 (ataxin 7 like 1)
- B3GAT1 (beta-1,3-glucuronyltransferase 1)
- B4GALT3 (beta-1,4-galactosyltransferase 3)
- BBX (BBX high mobility group box domain containing)
- BCAT1 (branched chain amino acid transaminase 1)
- BCAT2 (branched chain amino acid transaminase 2)
- BEND5 (BEN domain containing 5)
- BIN1 (bridging integrator 1)
- BLK (BLK proto-oncogene, Src family tyrosine kinase)
- BNC2 (basonuclin zinc finger protein 2)
- BRCA2 (BRCA2 DNA repair associated)
- BRF1 (BRF1 general transcription factor IIIB subunit)
- BTC (betacellulin)
- CACNB1 (calcium voltage-gated channel auxiliary subunit beta 1)
- CACNB2 (calcium voltage-gated channel auxiliary subunit beta 2)
- CALM1 (calmodulin 1)
- CASP10 (caspase 10)
- CCDC33 (coiled-coil domain containing 33)
- CCDC92 (coiled-coil domain containing 92)
- CCL19 (C-C motif chemokine ligand 19)
- CDC6 (cell division cycle 6)
- CEACAM5 (CEA cell adhesion molecule 5)
- CEBPE (CCAAT enhancer binding protein epsilon)
- CENPM (centromere protein M)
- CEP135 (centrosomal protein 135)
- CHD3 (chromodomain helicase DNA binding protein 3)
- CHI3L1 (chitinase 3 like 1)
- CIB2 (calcium and integrin binding family member 2)
- CLN5 (CLN5 lysosomal BMP synthase)
- COG7 (component of oligomeric golgi complex 7)
- COL8A1 (collagen type VIII alpha 1 chain)
- CPNE6 (copine 6)
- CRY2 (cryptochrome circadian regulator 2)
- CRYZ (crystallin zeta)
- DENR (density regulated re-initiation and release factor)
- DEPDC5 (DEP domain containing 5, GATOR1 subcomplex subunit)
- DHRS12 (dehydrogenase/reductase 12)
- DHRS2 (dehydrogenase/reductase 2)
- DKC1 (dyskerin pseudouridine synthase 1)
- DLG3 (discs large MAGUK scaffold protein 3)
- DNAJC4 (DnaJ heat shock protein family (Hsp40) member C4)
- DNAL4 (dynein axonemal light chain 4)
- DPYD (dihydropyrimidine dehydrogenase)
- DRD1 (dopamine receptor D1)
- DSCR4 (Down syndrome critical region 4)
- DYNC2LI1 (dynein cytoplasmic 2 light intermediate chain 1)
- EHMT1 (euchromatic histone lysine methyltransferase 1)
- EIF1B (eukaryotic translation initiation factor 1B)
- EPHA3 (EPH receptor A3)
- ERG (ETS transcription factor ERG)
- ESRRA (estrogen related receptor alpha)
- ESS2 (ess-2 spliceosome associated protein)
- FAM163A (family with sequence similarity 163 member A)
- FMO2 (flavin containing dimethylaniline monoxygenase 2)
- GABRA4 (gamma-aminobutyric acid type A receptor subunit alpha4)
- GGA1 (golgi associated, gamma adaptin ear containing, ARF binding protein 1)
- GHITM (growth hormone inducible transmembrane protein)
- GOLGB1 (golgin B1)
- GOLPH3L (golgi phosphoprotein 3 like)
- GYPA (glycophorin A (MNS blood group))
- H2BC12L (H2B clustered histone 12 like)
- HADHA (hydroxyacyl-CoA dehydrogenase trifunctional multienzyme complex subunit alpha)
- HADHB (hydroxyacyl-CoA dehydrogenase trifunctional multienzyme complex subunit beta)
- HEG1 (heart development protein with EGF like domains 1)
- HHEX (hematopoietically expressed homeobox)
- HLA-DRA (major histocompatibility complex, class II, DR alpha)
- HNRNPH2 (heterogeneous nuclear ribonucleoprotein H2)
- IGL (immunoglobulin lambda locus)
- IKBKE (inhibitor of nuclear factor kappa B kinase subunit epsilon)
- IL1R1 (interleukin 1 receptor type 1)
- LINC00574 (long independently transcribed non-coding RNA 574)
- NALF2 (NALCN channel auxiliary factor 2)
- PLXNA1 (plexin A1)
- PRB1 (proline rich protein BstNI subfamily 1)
- PSMC6 (proteasome 26S subunit, ATPase 6)
- PTGDR2 (prostaglandin D2 receptor 2)
- PTGS1 (prostaglandin-endoperoxide synthase 1)
- PUM2 (pumilio RNA binding family member 2)
- PVRIG (PVR related immunoglobulin domain containing)
- RAB3A (RAB3A, member RAS oncogene family)
- RNH1 (ribonuclease/angiogenin inhibitor 1)
- SLC25A16 (solute carrier family 25 member 16)
- SOX4 (SRY-box transcription factor 4)
- SPX (spexin hormone)
- TNFRSF4 (TNF receptor superfamily member 4)
- ZNF821 (zinc finger protein 821)
- ZNF83 (zinc finger protein 83)
- ZNF862 (zinc finger protein 862)
- ZNF91 (zinc finger protein 91)
